# CPC014 PC3 24H-BRD-K70161581-10.0

Organism: Homo sapiens
Source: Enrichr library LINCS L1000 Chem Pert
Set type: genes differentially expressed after treatment with a drug or compound
Resource: https://clue.io/

Up-regulated or higher (108):
- ADCK2 (aarF domain containing kinase 2)
- ADH5 (alcohol dehydrogenase 5 (class III), chi polypeptide)
- AOX1 (aldehyde oxidase 1)
- APAF1 (apoptotic peptidase activating factor 1)
- APOBEC3A (apolipoprotein B mRNA editing enzyme catalytic subunit 3A)
- APOBEC3B (apolipoprotein B mRNA editing enzyme catalytic subunit 3B)
- ARHGAP19 (Rho GTPase activating protein 19)
- ARHGAP33 (Rho GTPase activating protein 33)
- ATXN1 (ataxin 1)
- BBIP1 (BBSome interacting protein 1)
- C11orf71 (chromosome 11 open reading frame 71)
- CALU (calumenin)
- CBLL1 (Cbl proto-oncogene like 1)
- CCDC59 (coiled-coil domain containing 59)
- CCNC (cyclin C)
- CCND2 (cyclin D2)
- CHML (CHM like Rab escort protein)
- COX7C (cytochrome c oxidase subunit 7C)
- CPA2 (carboxypeptidase A2)
- CYP1A2 (cytochrome P450 family 1 subfamily A member 2)
- CYP2W1 (cytochrome P450 family 2 subfamily W member 1)
- DCAF11 (DDB1 and CUL4 associated factor 11)
- DMWD (DM1 locus, WD repeat containing)
- DNASE1L2 (deoxyribonuclease 1 like 2)
- DPT (dermatopontin)
- DTX2 (deltex E3 ubiquitin ligase 2)
- DYNC1LI2 (dynein cytoplasmic 1 light intermediate chain 2)
- ELK3 (ETS transcription factor ELK3)
- EPS15 (epidermal growth factor receptor pathway substrate 15)
- ERG (ETS transcription factor ERG)
- F3 (coagulation factor III, tissue factor)
- GPRASP3 (G protein-coupled receptor associated sorting protein family member 3)
- GRM1 (glutamate metabotropic receptor 1)
- HNRNPA3 (heterogeneous nuclear ribonucleoprotein A3)
- HOMER2 (homer scaffold protein 2)
- HSPA1L (heat shock protein family A (Hsp70) member 1 like)
- HUNK (hormonally up-regulated Neu-associated kinase)
- IER3IP1 (immediate early response 3 interacting protein 1)
- IFI44L (interferon induced protein 44 like)
- IFNW1 (interferon omega 1)
- IL17RC (interleukin 17 receptor C)
- ITGA2B (integrin subunit alpha 2b)
- ITGB1BP1 (integrin subunit beta 1 binding protein 1)
- ITIH4 (inter-alpha-trypsin inhibitor heavy chain 4)
- JUN (Jun proto-oncogene, AP-1 transcription factor subunit)
- KCNA3 (potassium voltage-gated channel subfamily A member 3)
- KCND3 (potassium voltage-gated channel subfamily D member 3)
- KCNJ12 (potassium inwardly rectifying channel subfamily J member 12)
- KDM4A (lysine demethylase 4A)
- LMO4 (LIM domain only 4)
- LOC145678
- LOXL2 (lysyl oxidase like 2)
- MAB21L1 (mab-21 like 1)
- MAPKBP1 (mitogen-activated protein kinase binding protein 1)
- MELK (maternal embryonic leucine zipper kinase)
- NASP (nuclear autoantigenic sperm protein)
- NEU2 (neuraminidase 2)
- NFIB (nuclear factor I B)
- NOX4 (NADPH oxidase 4)
- NOX5 (NADPH oxidase 5)
- NPAS2 (neuronal PAS domain protein 2)
- NPTN (neuroplastin)
- NPY (neuropeptide Y)
- NR2E3 (nuclear receptor subfamily 2 group E member 3)
- NR3C1 (nuclear receptor subfamily 3 group C member 1)
- NR3C2 (nuclear receptor subfamily 3 group C member 2)
- NR4A1 (nuclear receptor subfamily 4 group A member 1)
- NR4A2 (nuclear receptor subfamily 4 group A member 2)
- NUDT18 (nudix hydrolase 18)
- OGT (O-linked N-acetylglucosamine (GlcNAc) transferase)
- OLFML2B (olfactomedin like 2B)
- PATJ (PATJ crumbs cell polarity complex component)
- PAX8 (paired box 8)
- PDLIM4 (PDZ and LIM domain 4)
- PPID (peptidylprolyl isomerase D)
- PPP1R7 (protein phosphatase 1 regulatory subunit 7)
- PRAMEF11 (PRAME family member 11)
- PRCP (prolylcarboxypeptidase)
- PRDM4 (PR/SET domain 4)
- PRDM5 (PR/SET domain 5)
- PRPH (peripherin)
- PSG3 (pregnancy specific beta-1-glycoprotein 3)
- PSORS1C2 (psoriasis susceptibility 1 candidate 2)
- PTMA (prothymosin alpha)
- PUS7L (pseudouridine synthase 7 like)
- RETSAT (retinol saturase)
- RTN3 (reticulon 3)
- SYNRG (synergin gamma)
- TAF1D (TATA-box binding protein associated factor, RNA polymerase I subunit D)
- TAF6 (TATA-box binding protein associated factor 6)
- TAPBPL (TAP binding protein like)
- TBC1D1 (TBC1 domain family member 1)
- TCF12 (transcription factor 12)
- TCF3 (transcription factor 3)
- TERF1 (telomeric repeat binding factor 1)
- TFCP2 (transcription factor CP2)
- TG (thyroglobulin)
- TGM2 (transglutaminase 2)
- THG1L (tRNA-histidine guanylyltransferase 1 like)
- TM9SF1 (transmembrane 9 superfamily member 1)
- TP53AIP1 (tumor protein p53 regulated apoptosis inducing protein 1)
- TRAM2 (translocation associated membrane protein 2)
- UTP14A (UTP14A small subunit processome component)
- WFDC8 (WAP four-disulfide core domain 8)
- WNT7A (Wnt family member 7A)
- WSB1 (WD repeat and SOCS box containing 1)
- ZBTB24 (zinc finger and BTB domain containing 24)
- ZKSCAN4 (zinc finger with KRAB and SCAN domains 4)

Down-regulated or lower (172):
HROB, MAMLD1, CEP83, NUS1P3, DHTKD1, GNPDA1, CLDN9, GFI1B, HADHA, BHLHE40, HOXD10, ANXA11, APRT, SCP2, EIF4EBP2, DSG2, DIRAS3, GPR65, IL16, APOO, CCHCR1, BGN, ADCY10, KIF14, NUDT21,
STAT5B, INPP1, DNAI2, BPI, ZNF451, EIF4E2, APBB2, HLF, EHMT1, ESRRA, CENPM, TMCO1, DEGS1, ZNF586, HDGFL3, DAXX, CHMP6, PRR7, BBS4, HDAC6, BICD2, EEF1D, CYLD, RECK, AMACR,
ARHGEF40, ALOX12, DNAL4, HNRNPH2, CLN5, AMDHD2, AFM, KLF9, AQP1, CCN2, EDNRB, CNOT4, CSTF2T, CD84, ESS2, ARHGAP25, CA12, ACTB, BCKDK, GFPT1, AURKA, FOXJ3, ATG9A, LOC440434, CHD9,
TIMP2, IPO9, FKBP4, LHX1, HEMK1, CHIC2, APEH, ELF5, SLC25A13, ADRA1A, CNIH1, PPP1R17, BNC2, FOXG1, DNAJA3, DNASE1L1, CDC40, YJU2, SLC25A14, FAM149B1, BRF2, RAB3GAP1, CCL5, ATPAF2, AHNAK,
ANXA5, LOC440792, BCL10, CHRNG, FDFT1, EXTL3, BTC, ARIH2, EED, SKIC2, DOC2B, HNRNPH3, C2CD2, ATRX, EGFL6, HTR3B, GPX2, MAPKAPK5-AS1, BATF, KLHL21, CTSD, EML3, ABCA6, ATP6V1D, MYL9,
PUM2, XYLB, ADAM10, HIF1AN, NAXD, ARPC2, RAC2, CYP27B1, ATOX1, CAMK1G, ATXN7L1, CREB3L1, PRR15L, ASXL2, SZRD1, ARID4B, CFLAR, PSME2, SH3BP5, GALNT2, CCT8, CAPZA2, CRYZL1, KAT6A, ASPH,
GRIN2C, ISOC1, CASP3, ICAM1, DPP6, ANGPTL2, STK39, DNM1, EBAG9, BAZ2A, DEPDC5, HIKESHI, ABCF1, HLTF, CHI3L1, CDK7, PSMD2, EXOC3, PARP1, HEBP1, LYRM1, METRN
